GALR3 GALANIN
Homo sapiens, Enrichr library LINCS L1000 Chem Pert Consensus Sigs

Set type: genes differentially expressed after treatment with a drug or compound
Resource: https://maayanlab.cloud/sigcom-lincs/#/Download

Up-regulated or higher (241):
NINJ2, HTATIP2, DACH1, PXN, SQLE, CXCL13, LRRC8D, CXCL11, HSPB8, TDO2, SGK1, CXCL10, MYCN, SEMA3B, HLA-DRA, PRODH, CAPN6, PTRH2, CCN2, SLC27A2, ICAM2, CST3, ARHGEF3, SEMA4A, GTPBP8,
NOTCH1, GEM, SCYL2, CCR2, SLC1A4, XCL1, ICAM4, FOSB, HEPH, TFEC, CD8A, FOLR1, KRT17, CCL5, ACE2, TAP1, WASHC3, CTSZ, FBN2, DSG3, CEMIP, CDKN1A, CTSV, PELI1, MYB,
ACAA2, CLEC2B, PHACTR2, IL7R, COL15A1, SLCO3A1, GPATCH2, HSPH1, JUNB, CLDN3, TFF1, HLA-B, RNASE6, HSPA1A, TUFT1, RGS3, MS4A6A, SPRED2, HSPA2, SCO2, CHEK1, MRPL13, SEMA4D, HERPUD1, EAF2,
AQP3, KLF6, SLC31A2, IFI27, HOXC6, HLA-C, WEE1, JUN, RBPMS, RRP8, RGS2, BIN2, ICA1, TRIM29, CXCL9, TSPYL5, FZD5, NR4A1, EGR3, DNAJB1, THBD, GCH1, OGFRL1, UAP1, IL32,
GSTM3, ITM2A, MYLIP, IER5, TNFSF4, SYNJ2, TUBB2A, PTGER4, CCR7, RAB33A, SH2D1A, TXNDC9, MFAP5, SELENOP, CTNND1, TSPAN4, RYBP, SAT1, OSR2, ARHGAP15, MAL, LGALS2, EVI2A, ZNF430, PEG3,
COL4A5, DUSP2, DUSP8, NEDD9, POSTN, CLIC3, THY1, NEU1, PPIC, FOS, SPATS2L, RAP1B, ZMYM2, PDCD4, RCAN2, CD3D, SLC25A46, BGN, SELPLG, DNAJB9, ANO10, MAFB, PELO, CCN1, RND3,
BTG2, HSPA6, TRAF5, ARG2, CRIP1, PLXNA2, TCEAL9, CD2, CXCL14, BAG3, CD55, DUSP7, PRSS8, P4HTM, MSMO1, DAXX, DNAJC1, DLK1, RAB32, GPR37, TLK2, ESRP1, SERPINH1, HSPA4L, GADD45A,
TAX1BP3, UPP1, PRPF4, RRAS2, GOLT1B, MAP7, HOXB6, ISG20, TRIP6, TOB1, TPPP3, CKS2, HLA-DPB1, KLF4, DEPTOR, EGR1, PHKA1, DENND1B, RPS4Y1, TRPS1, TACSTD2, ASPA, CHORDC1, TES, BEX4,
PSEN1, HSPB1, TAGLN2, AUTS2, AOC1, PHLDA2, RFX5, NREP, HLA-DPA1, BAMBI, PERP, HPGD, NXN, ANGPT1, ATP6V1G1, PTP4A1, CALB1, FXR1, FRS2, CCL19, GALC, ITK, ATF3, ITGB7, GMFG,
FGL2, DAB2, LPAR1, CYTIP, MAST4, VAPB, SLC3A1, NUCB2, TIMM9, ASS1, ZNF467, WIPF2, DST, CDS1, ANK3, CRY1

Down-regulated or lower (245):
ABCA6, ABCA8, ABCC2, ACD, ACSS3, ADA, ADAT1, ADGRG1, ADH1B, ADIPOQ, AHSP, AKAP12, AKR1B10, ALAS2, ALDH1A3, ALDH5A1, ALOX5, ALOX5AP, AMPH, APCS, AQP9, ARG1, ARL6IP1, ASPM, ATP6V0C,
AZU1, BAALC, BAHCC1, BPI, C1QTNF3, C1R, C1RL, C1S, C3, C5AR1, C7, CANT1, CANX, CBX7, CCNB1, CD36, CD40, CD99, CDC20, CDC25B, CDH2, CDK14, CDO1, CEACAM6, CEACAM8,
CENPE, CEP57, CEP70, CES1, CFB, CFH, CFHR2, CFI, CHI3L1, CHIT1, CHL1, CHST15, CLIP2, CMTM6, CNN3, CP, CPS1, CPT1A, CRISP3, CSGALNACT1, CTNNAL1, CTSG, CXCL5, CXCL6, CXCL8,
CYBA, CYBB, CYP1B1, CYP2E1, DEFA4, DHFR, DHRS3, DMXL2, DNAJA3, DNTT, EIF2S3, EIF5, EIF5A, EPB42, EREG, FABP4, FABP7, FAIM, FAM110B, FCGR3B, FERMT1, FGA, FGB, FGG, FGR,
FMO3, FXYD5, G0S2, G3BP1, G6PD, GALNT14, GANAB, GAP43, GAS7, GATM, GC, GLYR1, GPM6A, GPX1, GPX3, GSTT1, HMBS, HMGN1, HMMR, HP, HPR, HS3ST1, HSD11B1, IFITM3, IGFBP5,
IL13RA1, IL1R1, IRAK1, IRS2, JCHAIN, KCND3, KCNQ2, KDM1A, LBP, LCN2, LEPR, LGALS3BP, LMNB1, LOXL2, LPL, LRP4, LYPD1, LYPLA1, MAP1A, MARF1, MAVS, MBOAT2, MEOX2, MME, MMP7,
MPP1, MT1E, MT1H, MT1M, MT1X, MT2A, MYH10, NCF2, NDP, NEUROD1, NLGN4X, NMB, NME4, NOVA1, NPIPA1, NPY, NQO1, NR3C1, OAZ1, ORM1, PARP4, PAXBP1, PCNA, PDE4A, PDIA3,
PLEK2, PLS1, PNMA8A, PON2, PRC1, PRTN3, PTCH1, PXDN, RAB13, RALBP1, RANBP1, RARRES1, RGL1, RNASE3, RNPS1, ROBO1, RPIA, S100A8, S100A9, SCN3A, SERPINC1, SERPINE2, SERPINF1, SLC25A37, SLC26A2,
SLC2A5, SLC38A4, SLC4A1, SLC4A4, SLC75A1, SMAD3, SNX1, SNX10, SOD2, SORBS3, SORD, SORL1, SPTBN1, SRRM2, STEAP1, STK32B, SUPV3L1, SYBU, SYT17, TATDN2, TCN1, TCTA, TF, TGM2, TIMP4,
TMEM100, TMEM35A, TNFAIP2, TPM2, TRAF3IP2, TRAPPC3, TSPO, TYMS, UBE2I, UCHL1, UGDH, UGT2B28, UGT2B4, USP7, UTP14A, VAT1, VPREB1, WNT5A, ZBTB20, ZW10
